# CPC006 NCIH508 6H-BRD-A36630025-0.35

Organism: Homo sapiens
Source: Enrichr library LINCS L1000 Chem Pert
Set type: genes differentially expressed after treatment with a drug or compound
Resource: https://clue.io/

Up-regulated or higher (77):
ADAP2, ADCK2, ADCY1, ADCY2, ADCYAP1R1, ADH5, AGK, ANKRA2, AP2S1, APOE, ARHGAP28, ARHGEF10, ARID5B, ART3, ASGR1, ASXL2, ATP2B4, ATP6V1E1, ATXN2L, AURKA, BMP15, C1orf56, CACNA1I, CAPZA2, CARMIL1,
CD86, CDC40, CDH17, CDS2, CEP104, CLDND1, CLN8, CNPPD1, DNAI2, DNASE1L1, DR1, DTNA, DYRK2, EIF4E, FGA, GM2A, GRB10, HAVCR1, HEBP1, HEMK1, IGFBP1, KCNS3, KIRREL1, KNL1, LY75,
MVB12B, MYCBP, NOP14-AS1, NOX4, PAPPA2, POLR1HASP, PPP6R1, PRKG1, PRMT2, RABGAP1, SERPINA6, SH3BP5, SLC27A3, TAF1A, TCF12, TNFRSF4, TUBB6, UBE2C, WFDC8, XYLB, ZNF839, ZNF84, ZNF93, ZP2, ZSCAN12,
ZSCAN16, ZYX

Down-regulated or lower (114):
- AFG3L2 (AFG3 like matrix AAA peptidase subunit 2)
- GATA3 (GATA binding protein 3)
- AMIGO2 (adhesion molecule with Ig like domain 2)
- LINC01558 (long intergenic non-protein coding RNA 1558)
- COQ8A (coenzyme Q8A)
- DOCK6 (dedicator of cytokinesis 6)
- MAGI2 (membrane associated guanylate kinase, WW and PDZ domain containing 2)
- GYG2 (glycogenin 2)
- PSME3IP1 (proteasome activator subunit 3 interacting protein 1)
- FRZB (frizzled related protein)
- CPVL (carboxypeptidase vitellogenic like)
- COASY (Coenzyme A synthase)
- MAPKAPK5 (MAPK activated protein kinase 5)
- PKLR (pyruvate kinase L/R)
- BMAL1 (basic helix-loop-helix ARNT like 1)
- CCDC25 (coiled-coil domain containing 25)
- GFI1B (growth factor independent 1B transcriptional repressor)
- FOXD2 (forkhead box D2)
- GGCX (gamma-glutamyl carboxylase)
- HDC (histidine decarboxylase)
- CENPE (centromere protein E)
- DNAH3 (dynein axonemal heavy chain 3)
- DGCR6L (DiGeorge syndrome critical region gene 6 like)
- C2 (complement C2)
- BACE2 (beta-secretase 2)
- CYB5B (cytochrome b5 type B)
- EGR1 (early growth response 1)
- BMP7 (bone morphogenetic protein 7)
- ADAM28 (ADAM metallopeptidase domain 28)
- SCNN1A (sodium channel epithelial 1 subunit alpha)
- MAPKBP1 (mitogen-activated protein kinase binding protein 1)
- CD163 (CD163 molecule)
- SMNDC1 (survival motor neuron domain containing 1)
- ACTG1 (actin gamma 1)
- RBM6 (RNA binding motif protein 6)
- DSG2 (desmoglein 2)
- PIN1 (peptidylprolyl cis/trans isomerase, NIMA-interacting 1)
- NUP93 (nucleoporin 93)
- MISP (mitotic spindle positioning)
- TPD52L2 (TPD52 like 2)
- DLG3 (discs large MAGUK scaffold protein 3)
- ABR (ABR activator of RhoGEF and GTPase)
- EFCAB11 (EF-hand calcium binding domain 11)
- ASB8 (ankyrin repeat and SOCS box containing 8)
- COG7 (component of oligomeric golgi complex 7)
- AGPAT1 (1-acylglycerol-3-phosphate O-acyltransferase 1)
- CD47 (CD47 molecule)
- IFNA2 (interferon alpha 2)
- EPAS1 (endothelial PAS domain protein 1)
- TLR5 (toll like receptor 5)
- CACNB1 (calcium voltage-gated channel auxiliary subunit beta 1)
- CHRNG (cholinergic receptor nicotinic gamma subunit)
- CTTN (cortactin)
- VAT1 (vesicle amine transport 1)
- KDSR (3-ketodihydrosphingosine reductase)
- PROM1 (prominin 1)
- LHFPL6 (LHFPL tetraspan subfamily member 6)
- IGF1R (insulin like growth factor 1 receptor)
- CTNNA1 (catenin alpha 1)
- ARID4B (AT-rich interaction domain 4B)
- ADAM17 (ADAM metallopeptidase domain 17)
- ADCY9 (adenylate cyclase 9)
- DBP (D-box binding PAR bZIP transcription factor)
- ADK (adenosine kinase)
- AP3S2 (adaptor related protein complex 3 subunit sigma 2)
- TIMM17B (translocase of inner mitochondrial membrane 17B)
- ARHGEF18 (Rho/Rac guanine nucleotide exchange factor 18)
- AKR1C1 (aldo-keto reductase family 1 member C1)
- EBP (EBP cholestenol delta-isomerase)
- APOE (apolipoprotein E)
- BTN3A1 (butyrophilin subfamily 3 member A1)
- ADSS2 (adenylosuccinate synthase 2)
- CLN5 (CLN5 lysosomal BMP synthase)
- B4GALT1 (beta-1,4-galactosyltransferase 1)
- PLA2G4A (phospholipase A2 group IVA)
- LSR (lipolysis stimulated lipoprotein receptor)
- RAI14 (retinoic acid induced 14)
- CRYZ (crystallin zeta)
- FTSJ1 (FtsJ RNA 2'-O-methyltransferase 1)
- C2CD2 (C2 calcium dependent domain containing 2)
- CADM4 (cell adhesion molecule 4)
- ABCC6 (ATP binding cassette subfamily C member 6)
- KAT6A (lysine acetyltransferase 6A)
- TSPAN6 (tetraspanin 6)
- HMBS (hydroxymethylbilane synthase)
- FOSL2 (FOS like 2, AP-1 transcription factor subunit)
- IL15 (interleukin 15)
- COPS7B (COP9 signalosome subunit 7B)
- NPRL2 (NPR2 like, GATOR1 complex subunit)
- MNAT1 (MNAT1 component of CDK activating kinase)
- AASDHPPT (aminoadipate-semialdehyde dehydrogenase-phosphopantetheinyl transferase)
- ACOT7 (acyl-CoA thioesterase 7)
- ZNF586 (zinc finger protein 586)
- ADM (adrenomedullin)
- ASPM (assembly factor for spindle microtubules)
- GSTZ1 (glutathione S-transferase zeta 1)
- ARFGEF1 (ARF guanine nucleotide exchange factor 1)
- CRISP1 (cysteine rich secretory protein 1)
- EYA2 (EYA transcriptional coactivator and phosphatase 2)
- YKT6 (YKT6 vesicular SNARE protein)
- ADSL (adenylosuccinate lyase)
- PCK2 (phosphoenolpyruvate carboxykinase 2, mitochondrial)
- INPP1 (inositol polyphosphate-1-phosphatase)
- PSME2 (proteasome activator subunit 2)
- MRPS2 (mitochondrial ribosomal protein S2)
- ALDH4A1 (aldehyde dehydrogenase 4 family member A1)
- CLDN18 (claudin 18)
- EPM2A (EPM2A glucan phosphatase, laforin)
- HS2ST1 (heparan sulfate 2-O-sulfotransferase 1)
- AGPAT5 (1-acylglycerol-3-phosphate O-acyltransferase 5)
- DDB2 (damage specific DNA binding protein 2)
- COPS8 (COP9 signalosome subunit 8)
- EHMT1 (euchromatic histone lysine methyltransferase 1)
- CCL5 (C-C motif chemokine ligand 5)
